CPC006 RKO 6H-menadione-10.0
Homo sapiens, Enrichr library LINCS L1000 Chem Pert

Set type: genes differentially expressed after treatment with a drug or compound
Resource: https://clue.io/

Up-regulated or higher (86):
MACO1, BHMT2, TBX10, MARF1, PSMD10, GNAT1, APOOL, TBC1D1, LSM14A, ITCH, AGR2, COX7A2, ULK2, IGHM, ITPK1, NFKBIB, ZNF821, RTN3, ARHGAP12, IDH3A, ITPR1, LGR4, RBCK1, LILRA5, APOE,
ADD3, ZNF407, P2RY2, KLF9, TGM2, C11orf71, PYGL, HUS1, PLEKHH3, IFNW1, L1CAM, KCNK15, ATP2A3, HAVCR1, NSUN7, ZBTB24, IFI44L, GJB3, KCNJ12, GFUS, DLEC1, IL16, PRAMEF11, CRCT1, TM4SF1,
CD80, DTNA, MRPS12, NR0B2, NRIP1, P2RY14, ZNF83, JAK3, PRR14, NR0B1, ADRB2, FERMT2, NOX4, KRT5, ASB8, ATP2B1, GRB7, DTX2, COX7B, CLCNKB, LY75, DKFZP434A062, NOX1, HUNK, RGS9,
CEP104, IRF5, IL17RC, ATP6V0E1, CCND2, PDE3B, LAMP2, HSPG2, FNDC3A, DICER1, NPAS2

Down-regulated or lower (72):
F7, HADHB, CEP83, EEF1D, ANXA11, ATP2B2, ACVR2B, CRNN, CIB2, DDR1, HOOK1, FXYD5, RAB21, DHRS2, DEPDC5, IL13RA1, CDC16, RXYLT1, SKIC8, PLPP1, CCDC33, KAT6A, CDC45, DDX10, APOC4,
IFNA2, C6orf62, BRCA2, CPNE6, ARHGAP25, ELK1, ASGR2, BLCAP, CDK6, CREB1, HTRA1, YJU2, DDR2, CARTPT, OPLAH, YME1L1, ACO2, DNAJC7, CREBBP, BABAM2, RHOV, ATXN7L1, MTHFD2, CCNB1, SPSB3,
SYNGR3, EVA1B, EIF4EBP2, EIF4E2, MAPKAPK5, CALM1, CDHR1, DCAF13, PLEKHM1, FAM149B1, LINC01565, AMZ2, ATF6, MAP7, NOP14-AS1, PRKAR1B, DLK2, CROCC, NCAPD2, DSG2, CPNE1, ATRX
